Organism: Rattus norvegicus
Source: Enrichr library DrugMatrix
Set type: genes differentially expressed in rat or human cells and tissues after a compound
Resource: https://ntp.niehs.nih.gov/drugmatrix/

Up-regulated or higher (300):
Rps6 Ugdh Eif2s1 Reep6 Rbbp7 Fgf9 Akr7a3 Cops4 Cyp3a18 Fads2 Ethe1 Os9 Rpl6 Akr1d1 Aifm1 Pxmp4 Shmt2 Emc3 CES5 RGD1561181 Hspe1 Lrp11 Mtch2 Retreg1 Prelid1
Cars1 Ivns1abp Mfn2 Acaa1b Tmed2 Ugp2 Cdc42ep4 Enpp3 Acaa2 Txn1 Mrps33 Psme2 Echdc2 Tsku Serpina3n Rpl10 Rbis Spcs3 G6pc1 Cxcl9 Dennd5a Mif Cldn3 Hnrnpm Tm9sf2
Cdo1 Nme1 Ldha Spp2 Hprt1 RGD1309362 Uqcrh Acadl Tbca Park7 Vdac3 Auh Rpl39 Selenof Sdcbp Pnp Atp5po Prodh2 Avpr1a Khk Ndufb8 Acadm Psmb10 Tceal8 Stt3b
Stat3 Ces1e Zfp189 Rnf130 Psmd2 Acsl4 Cyp2e1 Gnpnat1 Atp5mc1 Bag3 Il6r Cd302 Bcap31 Washc3 Phb2 Ca3 Immt Gstt3 Aadat Pck1 Smim7 Ddc Gclm Rnf128 Eef1b2
Uqcrc2 Lyplal1 Scp2 Rps19 LOC120101643 Hmgb1 Zfp354a Cisd1 Pdlim1 Apoo Pemt Acox2 Atp5mf Timm10 Tgoln2 Bckdhb Rbm39 UGT1A6 Cd14 Myh9 Pah Vkorc1 Ankrd13c Fmo3 As3mt
Med1 Nherf1 Cdv3l1 Akr1c14 Aadac Nupr1 Cyp2c6 Pebp1 Comt Calm2 Rnaset2 Wdr11 Itih4 Rps8 Nudt4 Apoa2 Pmpca Polg2 Uba2 Pgam1 Atp5f1c Gbe1 Cdc50a Psma5 Gck
Uox Sod2 Sec11a Mrps30 Pon2 Cdh1 Rpl32 Snw1 Sds Bkgd Esd Cyp2c22 Rpsa Ola1 Babam2 Slc38a2 Decr1 Ndufa10l1 Mdh2 Ubl3 Cfap20 Havcr1 Ube2l6 Slc40a1 Prdx1
Abcb11 Etf1 Dusp11 Atp5f1a Vmp1 Ninj1 Acly Herpud1 Pbld1 Rnasek Eif4a1 HSD3B Acat1 Rpl10a Oas1k Ehhadh Gstm1 Gsta3 Cyp51 Mbl1 Haao Nnt Hadh Hnrnpk Tceal9 Gamt
Scarb1 Mrps23 Lamp1 Ephx1 C4bpb Churc1 Ssr2 Sod1 Rnf8 Mfsd2a Ndufv2 Glyatl2 Psmb9 Stard10 Fads1 Eif3h Crot Atp5mc3 Ndufa5 Ptcd3 HIAT1 Cmc1 Pcca Tmed7 Fahd2a
Serpina10 Tmed9 Tat LOC690768 Ppa1 Irf7 Jmjd1c Npc2 Ube2g2 Cmpk1 Pnrc2 Acadvl Wbp1l Rps11 C2 Rnf139 Zfand6 Mxd4 Ebpl Cp Mrps35 Ndufb11 Chka Cox14 Hadhb
Srsf11 Acaca Cavin3 Snx5 Atp5pb Ldhal1 Tbce Tpt1 Cyp1a2 Hmgcr Rps20 Gdi2 Rbp1 Vps29 Mtss1 Vegfa Rps17 Enc1 Pgcka1 Arl8b Plbd2 Rdh11 Srd5a1 Slc37a4 Nme2
Grpel1 Trappc13 Cltc Plac8 Cycs Ccl6 Irak1 Csad Slc25a25 Selenow Orm1 Hypk Psme1 Apoa5 RGD1564906 Apoa1 Pfdn1 Cept1 Apoc1 Pnpla2 G3bp2 P4hb Rps15 C1qbp

Down-regulated or lower (300):
Otc, Mvd, Cbs, Abhd14b, Stat2, Atp5mc2, Fahd1, Acsl1, Ccdc47, Serpina3m, Popdc2, Clcn1, Apoe, Rnase4, Tmem176a, Cpt1a, Guk1, Sparc, Bach1, Clu, Pgrmc1, Pmvk, Amacr, Capn15, Hsd17b6,
Sdhb, Echs1, Pts, Hmga2, Sult2a1, Dnpep, Dmgdh, Slc6a18, Akr1a1, Inhbe, Fcna, Rbks, Gstp1, Abtb2, Urah, Sert1, Apcs, Acads, Swi5, Pttg1ip, Hal, Smad5, Cope, Serpina11, Rab11b,
LOC679725, Enpp2, Creg1, Ddx6, Rpl23, Lcat, Etfb, Tmbim6, SULT1C1, Cyp2c11, Ppdpf, Cisd3, Tubb4b, Mpst, Inmt, Slc27a2, Sdc2, Ndufs7, Id2, Sigmar1, Ywhag, Adora3, Ltbp4, Hibadh, Pgap6,
Plk2, Glod5, Proc, Ppp4r3a, Cdc42, Gadd45gip1, Plpp3, Lrp1, Slc34a2, Icam1, Secisbp2l, Snrnp27, Sult1e1, Orai1, Wfdc2, Ang, Mrps5, Msrb1, Hspa5, Amfr, Cyp3a9, Akap4, Ppp1r3c, Napa, C9,
Cideb, H1f0, Cpd, Cfi, Cxcl12, Papss2, Enpp1, Cxxc5, Selenbp1, Mpnd, Fth1, Cmbl, Arg1, Ube2z, Lypla2, Pgrmc2, Thada, ARD1, Slc7a9, Id3, Atf3, Eci3, Itih3, Osgin1, LOC120102456,
Nap1l4, Pitpnb, Ei24, Pdia3, Ssna1, Nit1, Cyp4f6, Lman1, Mpc1, Degs1, Banf1, Slc25a20, Cth, Gk, Mgat3, Taldo1, Sptbn1, Pigr, Selenop, Atp6v1c1, Ftcd, Fetub, Kynu, Tacr1, Gnmt,
Gadd45a, Tmpo, Gjb1, Anapc2, Cops9, Tcp1, Chst10, Vps51, Ttn, Canx, Fasn, Mgst1, Pgk1, G0s2, Smpd1, Gc, Ubqln1, Pklr, C13h1orf115, Asgr1, Gckr, Rab17, Hacl1, RGD1565157, Hrg,
Ip6k1, Mrps24, Npm1, Glul, Dnlz, Slc19a2, Fmo1, Vtn, Prdx4, Trnt1, Coa5, Faap24, Ctsc, Slc22a18, Dhrs1, Serping1, Cdh17, Baat, Pecr, Gpat4, Nfe2l2, Kcna2, Slc25a10, Slc22a7, Xpo7,
Tmem150a, Zfp36l1, Pabir1, Cpq, Gucy1b2, Urod, Fabp7, Tsc22d1, Psmc2, Erp29, Azgp1, Clp1, Fbxo9, Hp, Psmb4, RT1-Da, C1h19orf12, Alb, Nptxr, Nlgn2, Clec4f, Prph, Upb1, Scn4a, Dapk1,
Smim14, Slpi, Araf, Pdia5, Mmp2, F10, S100b, Copb2, Eif4g2, Marchf6, Ccdc126, Ctdsp1, Rarres2, Fbp1, Aldh3a2, Cyp2a2, Retsat, Dusp2, Slc10a1, Btg2, Lamp2, Isca2, Cyp7a1, Ptpn11, Rcbtb2,
Prkd3, Abcc6, Insig2, Kdelr1, Fgb, Mag, Mtarc2, Rida, Mrpl16, Cpb2, Msmo1, Ahcy, Stac3, Slc6a13, Eef2, Serpina3c, Serpind1, Mvk, Fabp1, Slc22a1, Rhot1, Abhd2, Gabarap, Adipor2, Fcgrt,
Grhpr, Dstn, Hao2, Ubl4a, Pdia4, Mat1a, Shfl, Psmg1, Plg, Jun, Masp2, Rnf10, Sars1, Dcxr, Adh4, C4bpa, Ibsp, Alad, Lias, Depp1, Slc66a2, Ier2, Map2k5, Psmd4, Ces1c

Gene set: Benzoic Acid-1700 mg/kg in CMC-Rat-Liver-5d
